Organism: Homo sapiens
Source: Harmonizome dataset Tahoe Therapeutics Tahoe 100M Perturbation Atlas
Set type: drug perturbation
Association: gene-drug perturbation associations by differential expression of gene following drug perturbation
Measurement: gene expression by RNA-seq

Increased expression (100):
TMSB10, MYH9, HNRNPA2B1, RPL37A, AHNAK, UACA, NPM1, EIF3A, RPS12, MT2A, SET, PICALM, ANKRD11, CBX3, OGA, LUC7L3, BCAR3, SMAD3, PAX8, ANKRD36, ITGB1, ZFP36L1, DDIT4, PPP1R15A, EZR,
TAF15, UGCG, ITGA3, SEPTIN9, NCKAP1, RPS3, RPS17, MACF1, RNF145, MYL6, ANKRD10, YWHAG, ZNF292, KMT2C, AFDN, FLNB, ADAM9, HNRNPR, KDM6A, NAP1L1, MYEOV, CTNNA1, RPL31, ANP32B, CCNY,
APP, HNRNPH1, ASPH, DIAPH1, INSIG2, NPEPPS, TBL1XR1, PLEC, RPL3, DENND5A, SERINC1, YEATS2, MYEF2, HNRNPDL, EIF4A2, TMSB4X, UBA6, PLEKHA4, PUM1, GALNT12, FNBP1L, TPM3, RPL5, RPS8, ECPAS,
CD47, SLTM, BHLHE40, FMNL2, OGT, HNRNPA3, EEF1A1, WAC, WDR43, RASA2, RPS19, LAMC2, DHX15, COPA, VEGFA, SEC61G, TRA2A, ERO1A, SYNCRIP, ITGA6, ATP13A3, TOMM20, SFPQ, SPOPL, YTHDC1

Decreased expression (100):
- GAPDH (glyceraldehyde-3-phosphate dehydrogenase)
- ACTG1 (actin gamma 1)
- PABPC1 (poly(A) binding protein cytoplasmic 1)
- DCBLD2 (discoidin, CUB and LCCL domain containing 2)
- CCND1 (cyclin D1)
- FTL (ferritin light chain)
- EGR1 (early growth response 1)
- HMGA1 (high mobility group AT-hook 1)
- FTH1 (ferritin heavy chain 1)
- ZBTB20 (zinc finger and BTB domain containing 20)
- NUFIP2 (nuclear FMR1 interacting protein 2)
- BICC1 (BicC family RNA binding protein 1)
- FLNA (filamin A)
- PDIA3 (protein disulfide isomerase family A member 3)
- GOLGB1 (golgin B1)
- VDAC1 (voltage dependent anion channel 1)
- HSP90B1 (heat shock protein 90 beta family member 1)
- ANKHD1 (ankyrin repeat and KH domain containing 1)
- ALCAM (activated leukocyte cell adhesion molecule)
- EIF1 (eukaryotic translation initiation factor 1)
- MAP4 (microtubule associated protein 4)
- RPLP0 (ribosomal protein lateral stalk subunit P0)
- SIPA1L3 (signal induced proliferation associated 1 like 3)
- FUS (FUS DNA/RNA binding protein)
- TPT1 (tumor protein, translationally-controlled 1)
- SMC4 (structural maintenance of chromosomes 4)
- LPP (LIM domain containing preferred translocation partner in lipoma)
- TUBB4B (tubulin beta 4B class IVb)
- LOC112694756 (uncharaterized LOC112694756)
- HMGB1 (high mobility group box 1)
- RHEX (regulator of hemoglobinization and erythroid cell expansion)
- ITGB8 (integrin subunit beta 8)
- RPL12 (ribosomal protein L12)
- RPL8 (ribosomal protein L8)
- BPTF (bromodomain PHD finger transcription factor)
- DSG2 (desmoglein 2)
- TAOK1 (TAO kinase 1)
- HDLBP (high density lipoprotein binding protein)
- FER (FER tyrosine kinase)
- NFAT5 (nuclear factor of activated T cells 5)
- RPS15 (ribosomal protein S15)
- ARF1 (ARF GTPase 1)
- IGFBP3 (insulin like growth factor binding protein 3)
- SMCHD1 (structural maintenance of chromosomes flexible hinge domain containing 1)
- TXNRD1 (thioredoxin reductase 1)
- RPS11 (ribosomal protein S11)
- CCDC138 (coiled-coil domain containing 138)
- KMT2A (lysine methyltransferase 2A)
- POLR2A (RNA polymerase II subunit A)
- HSPD1 (heat shock protein family D (Hsp60) member 1)
- GOLGA4 (golgin A4)
- NIPBL (NIPBL cohesin loading factor)
- TPM4 (tropomyosin 4)
- TPI1 (triosephosphate isomerase 1)
- FIGN (fidgetin, microtubule severing factor)
- TIMP2 (TIMP metallopeptidase inhibitor 2)
- ARIH1 (ariadne RBR E3 ubiquitin protein ligase 1)
- IRF1 (interferon regulatory factor 1)
- RPS5 (ribosomal protein S5)
- IQGAP1 (IQ motif containing GTPase activating protein 1)
- ERBIN (erbb2 interacting protein)
- WWC1 (WW and C2 domain containing 1)
- SEMA3C (semaphorin 3C)
- EEF2 (eukaryotic translation elongation factor 2)
- SETD5 (SET domain containing 5)
- ATP1B1 (ATPase Na+/K+ transporting subunit beta 1)
- ATP1B3 (ATPase Na+/K+ transporting subunit beta 3)
- PRKRIP1 (PRKR interacting protein 1)
- RAB7A (RAB7A, member RAS oncogene family)
- DLG1 (discs large MAGUK scaffold protein 1)
- TNFRSF10D (TNF receptor superfamily member 10d)
- BIRC6 (baculoviral IAP repeat containing 6)
- N4BP2L2 (NEDD4 binding protein 2 like 2)
- RPL28 (ribosomal protein L28)
- SVIL (supervillin)
- DDX5 (DEAD-box helicase 5)
- RPL32 (ribosomal protein L32)
- PLCB4 (phospholipase C beta 4)
- MYO1E (myosin IE)
- RBMS3 (RNA binding motif single stranded interacting protein 3)
- H3-3B (H3.3 histone B)
- TUBB (tubulin beta class I)
- S100A10 (S100 calcium binding protein A10)
- GNAS (GNAS complex locus)
- RPLP1 (ribosomal protein lateral stalk subunit P1)
- XRN1 (5'-3' exoribonuclease 1)
- ZSWIM6 (zinc finger SWIM-type containing 6)
- PMEPA1 (prostate transmembrane protein, androgen induced 1)
- CLASP2 (cytoplasmic linker associated protein 2)
- RAB5A (RAB5A, member RAS oncogene family)
- POTEF (POTE ankyrin domain family member F)
- PHIP (PHIP subunit of CUL4-Ring ligase complex)
- BMPR2 (bone morphogenetic protein receptor type 2)
- COPB2 (coat protein complex I subunit beta 2)
- PTK2 (protein tyrosine kinase 2)
- CDK13 (cyclin dependent kinase 13)
- ACBD6 (acyl-CoA binding domain containing 6)
- ASAP1 (ArfGAP with SH3 domain, ankyrin repeat and PH domain 1)
- EPB41L5 (erythrocyte membrane protein band 4.1 like 5)
- RANBP17 (RAN binding protein 17)

Gene set: Pravastatin (sodium)_HEC-1-A
Pravastatin (sodium) perturbation in HEC-1-A cell line (Tahoe Therapeutics)
